# CRCGN012_HEPG2_24H:J11

Organism: Homo sapiens
Source: Harmonizome dataset Carcinogenome Chemical Perturbation Carcinogenicity Signatures
Set type: small molecule perturbation
Association: gene-small molecule perturbation associations by differential expression of gene following small molecule perturbation
Measurement: gene expression by L1000 assay

s,s'-1,4-dioxane-2,3-diyl o,o,o',o'-tetraethyl diphosphorodithioate 1.34 um perturbation at 24 h in HEPG2 (Carcinogenome)

Increased expression (20):
- INPP4B (inositol polyphosphate-4-phosphatase type II B)
- CSK (C-terminal Src kinase)
- E2F2 (E2F transcription factor 2)
- SQOR (sulfide quinone oxidoreductase)
- JADE2 (jade family PHD finger 2)
- ADRB2 (adrenoceptor beta 2)
- STK10 (serine/threonine kinase 10)
- ABCC5 (ATP binding cassette subfamily C member 5)
- CHMP6 (charged multivesicular body protein 6)
- P4HTM (prolyl 4-hydroxylase, transmembrane)
- CXCR4 (C-X-C motif chemokine receptor 4)
- BACE2 (beta-secretase 2)
- GATA3 (GATA binding protein 3)
- DRAP1 (DR1 associated protein 1)
- TIAM1 (TIAM Rac1 associated GEF 1)
- NFATC4 (nuclear factor of activated T cells 4)
- LCN2 (lipocalin 2)
- VGLL4 (vestigial like family member 4)
- IKBKE (inhibitor of nuclear factor kappa B kinase subunit epsilon)
- MMAB (metabolism of cobalamin associated B)

Decreased expression (26):
TRIB3 CASP7 LDHD DSG2 GTPBP8 ST6GALNAC2 LOC124907782 IARS2 SLC7A5 ZMIZ1 LSM5 EIF5 TM9SF3 RGS2 YME1L1 GDF15 NVL NGRN SLC35F2 MAP4K4 TLCD3A DNAJB6 GNA11 SSBP2 STMN1
ITFG1
